Set: CPC020 VCAP 24H-BRD-K87779281-10.0
Species: Homo sapiens
Database: Enrichr library LINCS L1000 Chem Pert
Set type: genes differentially expressed after treatment with a drug or compound
Resource: https://clue.io/

Up-regulated or higher (44):
- CTBP2 (C-terminal binding protein 2)
- PVR (PVR cell adhesion molecule)
- SOS2 (SOS Ras/Rho guanine nucleotide exchange factor 2)
- NEU2 (neuraminidase 2)
- ATF7IP (activating transcription factor 7 interacting protein)
- CAPN6 (calpain 6)
- CD84 (CD84 molecule)
- GPR161 (G protein-coupled receptor 161)
- ARMH3 (armadillo like helical domain containing 3)
- TRAPPC6A (trafficking protein particle complex subunit 6A)
- GLRX5 (glutaredoxin 5)
- PLS1 (plastin 1)
- EHMT1 (euchromatic histone lysine methyltransferase 1)
- ADAMTS7 (ADAM metallopeptidase with thrombospondin type 1 motif 7)
- BHLHE40 (basic helix-loop-helix family member e40)
- MAU2 (MAU2 sister chromatid cohesion factor)
- UBE2J1 (ubiquitin conjugating enzyme E2 J1)
- CCL18 (C-C motif chemokine ligand 18)
- CHEK1 (checkpoint kinase 1)
- ERG (ETS transcription factor ERG)
- ABI2 (abl interactor 2)
- CLCN7 (Cl-/H+ antiporter 7)
- ARHGAP12 (Rho GTPase activating protein 12)
- ADH5 (alcohol dehydrogenase 5 (class III), chi polypeptide)
- CCDC144A (coiled-coil domain containing 144A)
- ATN1 (atrophin 1)
- GCAT (glycine C-acetyltransferase)
- BBS10 (Bardet-Biedl syndrome 10)
- CDH2 (cadherin 2)
- CASP6 (caspase 6)
- ATP2B1 (ATPase plasma membrane Ca2+ transporting 1)
- PROM1 (prominin 1)
- NR2E3 (nuclear receptor subfamily 2 group E member 3)
- FERMT2 (FERM domain containing kindlin 2)
- DLEC1 (DLEC1 cilia and flagella associated protein)
- CDK8 (cyclin dependent kinase 8)
- DGKE (diacylglycerol kinase epsilon)
- C6orf47 (chromosome 6 open reading frame 47)
- MFSD1 (major facilitator superfamily domain containing 1)
- ALOX5AP (arachidonate 5-lipoxygenase activating protein)
- CEBPD (CCAAT enhancer binding protein delta)
- GFAP (glial fibrillary acidic protein)
- IFNA2 (interferon alpha 2)
- NPRL3 (NPR3 like, GATOR1 complex subunit)

Down-regulated or lower (49):
- ADM (adrenomedullin)
- ADSS2 (adenylosuccinate synthase 2)
- AKT1 (AKT serine/threonine kinase 1)
- AMD1 (adenosylmethionine decarboxylase 1)
- ANKRD12 (ankyrin repeat domain 12)
- APPBP2 (amyloid beta precursor protein binding protein 2)
- ARMC8 (armadillo repeat containing 8)
- ASS1 (argininosuccinate synthase 1)
- ATP6V1D (ATPase H+ transporting V1 subunit D)
- BCL6 (BCL6 transcription repressor)
- CAPZB (capping actin protein of muscle Z-line subunit beta)
- CCNC (cyclin C)
- CDKL5 (cyclin dependent kinase like 5)
- CDKN2D (cyclin dependent kinase inhibitor 2D)
- CIAO3 (cytosolic iron-sulfur assembly component 3)
- CLK4 (CDC like kinase 4)
- COCH (cochlin)
- DENR (density regulated re-initiation and release factor)
- DLGAP1 (DLG associated protein 1)
- DUSP3 (dual specificity phosphatase 3)
- EID1 (EP300 interacting inhibitor of differentiation 1)
- FOLH1 (folate hydrolase 1)
- GK (glycerol kinase)
- GPATCH3 (G-patch domain containing 3)
- GRK3 (G protein-coupled receptor kinase 3)
- GTPBP4 (GTP binding protein 4)
- GUCY1A2 (guanylate cyclase 1 soluble subunit alpha 2)
- H2AC4 (H2A clustered histone 4)
- H2AC8 (H2A clustered histone 8)
- H2BC5 (H2B clustered histone 5)
- HGF (hepatocyte growth factor)
- IL1B (interleukin 1 beta)
- KIFBP (kinesin family binding protein)
- LAGE3 (L antigen family member 3)
- LINC00652 (long independently transcribed non-coding RNA 652)
- MYL9 (myosin light chain 9)
- NUP133 (nucleoporin 133)
- OXCT1 (3-oxoacid CoA-transferase 1)
- PIP4K2B (phosphatidylinositol-5-phosphate 4-kinase type 2 beta)
- PLEKHH3 (pleckstrin homology, MyTH4 and FERM domain containing H3)
- REEP5 (receptor accessory protein 5)
- RNF128 (ring finger protein 128)
- SMNDC1 (survival motor neuron domain containing 1)
- SNHG20 (small nucleolar RNA host gene 20)
- SPTAN1 (spectrin alpha, non-erythrocytic 1)
- TFDP1 (transcription factor Dp-1)
- TGFBR2 (transforming growth factor beta receptor 2)
- WASF3 (WASP family member 3)
- ZC2HC1C (zinc finger C2HC-type containing 1C)
